Gene set: pentetic acid-3049
Species: Homo sapiens
Database: Harmonizome dataset CMAP Signatures of Differentially Expressed Genes for Small Molecules
Set type: small molecule perturbation
Association: gene-small molecule associations by differential expression of gene following small molecule perturbation
Measurement: gene expression by microarray

Increased expression (99):
- CD5 (CD5 molecule)
- PLCE1 (phospholipase C epsilon 1)
- FGFR3 (fibroblast growth factor receptor 3)
- CCL21 (C-C motif chemokine ligand 21)
- DNAH3 (dynein axonemal heavy chain 3)
- AAK1 (AP2 associated kinase 1)
- TRBC1 (T cell receptor beta constant 1)
- NRXN2 (neurexin 2)
- L3MBTL1 (L3MBTL histone methyl-lysine binding protein 1)
- FXYD3 (FXYD domain containing ion transport regulator 3)
- DPP4 (dipeptidyl peptidase 4)
- MED16 (mediator complex subunit 16)
- NUP188 (nucleoporin 188)
- KLF5 (KLF transcription factor 5)
- PLN (phospholamban)
- KCND3 (potassium voltage-gated channel subfamily D member 3)
- MPDZ (multiple PDZ domain crumbs cell polarity complex component)
- LMOD1 (leiomodin 1)
- GJA9 (gap junction protein alpha 9)
- OAS1 (2'-5'-oligoadenylate synthetase 1)
- COL9A3 (collagen type IX alpha 3 chain)
- KCNH6 (potassium voltage-gated channel subfamily H member 6)
- ART4 (ADP-ribosyltransferase 4 (inactive) (Dombrock blood group))
- FOXE1 (forkhead box E1)
- NFKBIB (NFKB inhibitor beta)
- SYCE1L (synaptonemal complex central element protein 1 like)
- CALML3 (calmodulin like 3)
- PQBP1 (polyglutamine binding protein 1)
- CD24 (CD24 molecule)
- SLC18A2 (solute carrier family 18 member A2)
- SOX10 (SRY-box transcription factor 10)
- RUNDC3A (RUN domain containing 3A)
- PCDHB17P (protocadherin beta 17 pseudogene)
- LLGL1 (LLGL scribble cell polarity complex component 1)
- AASS (aminoadipate-semialdehyde synthase)
- TAP2 (transporter 2, ATP binding cassette subfamily B member)
- KRTAP1-3 (keratin associated protein 1-3)
- ADAM5 (ADAM metallopeptidase domain 5 (pseudogene))
- CPN2 (carboxypeptidase N subunit 2)
- SEZ6L (seizure related 6 homolog like)
- SRPX2 (sushi repeat containing protein X-linked 2)
- IL26 (interleukin 26)
- EPAS1 (endothelial PAS domain protein 1)
- RBMY2FP (RNA binding motif protein Y-linked family 2 member F, pseudogene)
- TSHR (thyroid stimulating hormone receptor)
- RASSF8 (Ras association domain family member 8)
- SLC6A9 (solute carrier family 6 member 9)
- PCLO (piccolo presynaptic cytomatrix protein)
- CACNG2 (calcium voltage-gated channel auxiliary subunit gamma 2)
- SPIB (Spi-B transcription factor)
- TIAM1 (TIAM Rac1 associated GEF 1)
- HNRNPDL (heterogeneous nuclear ribonucleoprotein D like)
- PRSS50 (serine protease 50)
- MYL4 (myosin light chain 4)
- LSR (lipolysis stimulated lipoprotein receptor)
- HSD3B2 (hydroxy-delta-5-steroid dehydrogenase, 3 beta- and steroid delta-isomerase 2)
- PKP3 (plakophilin 3)
- FBXO40 (F-box protein 40)
- COL5A2 (collagen type V alpha 2 chain)
- HTR5A (5-hydroxytryptamine receptor 5A)
- CD96 (CD96 molecule)
- PRLR (prolactin receptor)
- KLHL22 (kelch like family member 22)
- CCDC40 (coiled-coil domain 40 molecular ruler complex subunit)
- KCNK12 (potassium two pore domain channel subfamily K member 12)
- NMUR1 (neuromedin U receptor 1)
- SLC22A7 (solute carrier family 22 member 7)
- EDDM3B (epididymal protein 3B)
- PPP1R13B (protein phosphatase 1 regulatory subunit 13B)
- GALNT14 (polypeptide N-acetylgalactosaminyltransferase 14)
- OR10C1 (olfactory receptor family 10 subfamily C member 1)
- CYFIP2 (cytoplasmic FMR1 interacting protein 2)
- DKKL1 (dickkopf like acrosomal protein 1)
- RUFY3 (RUN and FYVE domain containing 3)
- PPFIBP2 (PPFIB scaffold protein 2)
- AMACR (alpha-methylacyl-CoA racemase)
- KLRC4 (killer cell lectin like receptor C4)
- NRG1 (neuregulin 1)
- NRAP (nebulin related anchoring protein)
- ACTA2 (actin alpha 2, smooth muscle)
- SLCO2A1 (solute carrier organic anion transporter family member 2A1)
- RPS6 (ribosomal protein S6)
- CHRM3 (cholinergic receptor muscarinic 3)
- HPR (haptoglobin-related protein)
- CRABP2 (cellular retinoic acid binding protein 2)
- APOA1 (apolipoprotein A1)
- UCP3 (uncoupling protein 3)
- GNAS (GNAS complex locus)
- IDS (iduronate 2-sulfatase)
- PLXNB3 (plexin B3)
- PPP1R1A (protein phosphatase 1 regulatory inhibitor subunit 1A)
- ERBB3 (erb-b2 receptor tyrosine kinase 3)
- ZNF507 (zinc finger protein 507)
- SPARCL1 (SPARC like 1)
- ZFTRAF1 (zinc finger TRAF-type and ring finger containing 1)
- EYA3 (EYA transcriptional coactivator and phosphatase 3)
- UNC119 (unc-119 lipid binding chaperone)
- HOXD13 (homeobox D13)
- PROC (protein C, inactivator of coagulation factors Va and VIIIa)

Decreased expression (96):
ACP6, ACTR8, ALDOAP2, APOBEC2, ARMCX4, ARR3, BBC3, BGLAP, BTBD18, CBLIF, CCDC106, CCDC186, CD300C, CDKL1, CFP, CHMP6, CLCN5, CLGN, CPEB3, DGKG, DTX2, ELAC1, ELAVL3, EMILIN2, ERCC4,
FAM184A, FAM53B, FBXL7, FDXR, FGF6, FKBP9, FOXO4, GABRA2, GAREM1, GPRIN2, GPX2, GTF2A1, H1-5, H2BC11, HDAC7, HOXA2, HP, IFT54, IFT70A, IGF2BP2, IL22, IQSEC2, IRAK4, KCNE2, KL,
LIG4, LZTR1, MAP3K14, MED15, MICA, MRNIP, MS4A4A, MUC6, NDE1, NOD2, NOL10, NUDT2, OCM2, OXTR, PDE6B, PDE7B, PLA2G7, PLCB3, PRKACG, PRSS21, PSG4, RIN2, SCG5, SH3BGR, SH3PXD2A,
SKIC2, SLAMF7, SLC12A8, SMPD2, SNAPC2, SPATA2L, SPHK1, STARD13, TESPA1, TEX15, TFDP3, THEM6, TMEM242, TNFRSF12A, TONSL, TRAF2, TRIM49, TUFT1, ZNF10, ZNF219, ZNF76
